# CPC001 HA1E 24H-pi 828-10.0

Organism: Homo sapiens
Source: Enrichr library LINCS L1000 Chem Pert
Set type: genes differentially expressed after treatment with a drug or compound
Resource: https://clue.io/

Up-regulated or higher (104):
AP1S1, PPP1CA, ABCE1, ARPC2, LIG3, H2BC8, HAUS6, AFF1, EPOR, DTX2, COMMD4, GREM2, KPNA6, ITGB6, GJD2, CLASP2, ARSD, HDAC6, PPP2R5D, TAPBPL, CTRL, SIGLEC8, TCTA, ARHGAP6, NPAS2,
PIP4K2A, ACO2, CLEC4A, OXA1L, FOXN3, LRPAP1, UBL4A, CHRD, ALDOA, ALOX5AP, CASP6, HOXD1, CLEC1B, ALX3, BET1, FERMT2, CASKIN2, ADAM17, YIF1B, UFM1, OTUB1, STK10, LOC440434, NR4A3, ARHGEF17,
PRR14, KDR, APOF, FZD9, CAPN10, PPP1R7, MAB21L1, EXD3, CYP3A4, PIP, ITGB5, DDB1, ALDH9A1, HSPG2, TCP11L1, IGF2BP2, TOR3A, NSUN5, GAL, SPICE1, TCF12, PRAF2, FOXC2, NTRK2, ELP4,
CD47, TBC1D1, BHLHE40, NUCB2, TRIB3, IFT81, STK39, WFDC8, CA4, NDUFAF7, DBT, NRSN2, MISP, FOXM1, PLEKHH3, RFC5, API5, NRTN, ITGB1BP1, KCNK1, DOCK5, FRS2, ACTL7A, COPS2, TAF6,
ALG12, CEP104, LOC145678, C6orf120

Down-regulated or lower (152):
ABCA4, ACVR1, ADCY2, ADH5, AIMP2, AKT1, ALDH3B1, AMOT, AP3D1, APBB2, APC, APC2, AQP1, ARFRP1, ARHGAP19, ARHGAP22, ARID5A, ARID5B, ARL4C, ASB9, ASF1A, ASRGL1, ATP8B1, BCKDK, BCL10,
BCL2L1, BID, BRAP, BRCA1, BUB1, BZW1, C19orf53, C9, CA12, CABIN1, CADM1, CALM1, CALML4, CD28, CD84, CDC20, CDC40, CDK2, CDKL1, CDKN2D, CEP97, CFLAR, CHL1, CHMP6, CLDN7,
CLEC4M, CLTA, COL8A2, COLGALT2, COPZ2, CORIN, CPS1-IT1, CRABP1, CROCC, CRYZL1, CSN1S1, CTNND1, DCK, DFFB, DHRS2, DHRS7, DNAH9, DNAJC4, DNAJC9, DPY19L2P2, DRAM1, DTX3, DYRK1B, E2F4, ECD,
EDDM3B, EHD1, EIF2B2, EIF3M, EIF4E2, EPS8L2, ERAL1, ETFDH, ETV6, EXOC2, EXOSC4, EXOSC5, EXT2, EZH1, FDFT1, FICD, FKBP4, FLOT1, FMO2, FOXF1, GADD45B, GAPDH, GBP1, GET1, GGTLC2,
GJB5, GNL3L, GPAA1, GRN, GUCY1B1, HADHA, HFE, HGF, HLA-B, KNOP1, LPGAT1, MAIP1, MAN2B1, MAPKAPK5-AS1, NCK2, NKAPD1, NOTCH1, NRG1, NTRK2, PLSCR2, PLXNA1, PRB1, PRKCI, PUM2, RAB11B,
RBM15B, REX1BD, RFPL2, RGS2, RNMT, RRP8, SGF29, SIKE1, SLC22A1, SLC29A1, SLC2A6, SLC30A10, SLC3A2, SNCA, SQLE, SSBP2, STIMATE, TARBP1, TENT4A, THAP11, TKFC, TOX4, UTP25, XBP1, ZNF821,
ZNF83, ZNF862
